ATR knockdown 96h HT29
Homo sapiens, Enrichr library L1000 Kinase and GPCR Perturbations

Set type: genes differentially expressed after knockdown, knockout, mutation or overexpression of the named gene
Resource: https://clue.io/

Up-regulated or higher (300):
ABCF2, ACKR5, ACO2, ADAM5, ADRA1A, ADRB2, AGRP, AJAP1, AKAP8L, ALOX5, ALOXE3, ANGPT1, ANKMY1, ANKS1B, APOC4, ARF1, ARHGAP35, ASMT, ASMTL-AS1, ATP10A, ATP2B2, ATP2B3, AURKC, AVPR1A, AVPR2,
BCL2L10, BFSP2, BIRC7, BTN2A3P, C14ORF56, CABP2, CACNA1B, CACNB2, CADM4, CALB2, CBLB, CCDC82, CCDC85B, CCT8L2, CDC16, CEPT1, CFAP410, CFAP74, CHRNA4, CHRND, CMKLR1, CNGB3, COL19A1, CPLANE2, CRACDL,
CREBBP, CRYBA1, CT55, CTSE, CYSLTR2, DAPK2, DCAKD, DDX28, DGKG, DGKQ, DLGAP1, DLST, DMPK, DNAJB12, DNM1, DRP2, DSC3, EBF2, EEF1A1, EEF2KMT, EFR3B, ELP6, ERN1, ERN2, ESRRA,
EVL, EYA3, FAM110D, FAM120C, FAM182B, FCGR1BP, FKBP14, FKBP9, FLJ11292, FOXL1, FOXO4, FSTL4, FTSJ1, GABRG2, GADD45B, GATB, GBX1, GDF9, GEMIN7, GIGYF2, GJA9, GLP1R, GML, GP5, GPATCH8,
GPBP1L1, GPR25, GRHL2, GRIK4, GRINA, GSN-AS1, GUK1, GYPE, H2AC15, H2BC15, HCG4, HDLBP, HES2, HEXA-AS1, HIF3A, HOXA3, HSPB1, HTR5A, HYAL4, ICOS, IGH, IGKC, IGLV6-57, INTS11, IQCK,
IQSEC2, IRF3, JAK3, JPH2, KAT6B, KAT8, KCNA2, KCNA4, KCNC3, KCNH1, KCNH4, KCNJ13, KCNK15, KIF25, KIF25-AS1, KIR2DS2, KIR2DS5, KLHL35, KRT19P2, KRTAP5-9, LHX5, LINC01565, LINS1, LLGL1, LMAN1,
LMX1B, LNPEP, LOC100130741, LOC100131510, LOC100507284, LOC145678, LOC157562, LOC389906, LOC57399, LOC730227, LONRF3, LPAL2, LY6G6E, LZTS1, MAL, MAMLD1, MAP1S, MAPK3, MCOLN1, MCPH1, MGAT3, MKRN3, MKRN7P, MOCS3, MOK,
MORN1, MRM1, MRPL24, MTHFR, MVK, MYBPC3, MYH13, MYH15, NCDN, NCR1, NDUFAF5, NECAP1, NECTIN1, NEU2, NOVA2, NR4A1, NRF1, NRG2, NSL1, OCLM, OR2H2, OR2J2, OTUD7B, P2RX2, PCDH11Y,
PCDHA2, PCDHGA11, PDE11A, PDGFA, PDGFB, PEAK1, PECR, PIWIL2, PKD2L1, PLEKHO2, PNMA3, POU3F4, PPP1R37, PREX2, PRICKLE3, PRKAR1B, PRKCG, PSORS1C1, PTGES2, RAB11FIP2, RAC3, RCE1, ROS1, RPL19, RPL23A,
RPL3, RPL7, RPLP1, RUSF1, S100A5, S1PR2, SCAND2P, SCNN1D, SCUBE3, SDC3, SERPINA3, SGCD, SGF29, SH2B1, SKIC8, SLC24A1, SLC25A4, SLC5A4, SLC5A7, SLC7A4, SLC8A2, SNCG, SNTG2, SPACA1, SPAM1,
SPP1, SPRING1, SREBF2, SSR1, SSX5, SSX7, STK10, STX4, SULT1B1, SUPT3H, SUPT4H1, SYNE1, SYT2, TAF9B, TBC1D17, TBC1D19, TBX10, TDRKH, TESPA1, TEX28, THPO, TMPRSS15, TMSB4Y, TNKS, TONSL,
TPMT, TRGV5, TRMT9B, TSC22D3, TTLL7, TUB, TUBA8, TULP1, ULBP1, UNC5C, UTP11, VN1R1, WRNIP1, ZFPL1, ZIC4, ZNF197, ZNF324B, ZNF460, ZNF484, ZNF556, ZNF576, ZNF688, ZNF747, ZNF771, ZZEF1

Down-regulated or lower (300):
ITGB5, TRPM3, FANCA, KIF11, ASF1B, RMI1, HBP1, PCDH11X, TUG1, PPIA, FOXE3, PSIP1, GPATCH4, DAP, CYP2U1, DTL, IGFBP7, AGL, NFIC, SPTBN5, WDR59, EFCC1, LGALS8, AMOT, CELSR1,
MGST3, ANP32A-IT1, TOPBP1, E2F1, H3C7, STRADA, DDT, SLC2A4, NELL1, HOMER2, OR2H1, PGAM1, LRIT1, PRORP, NPBWR2, COL14A1, G6PC2, ZNF701, EZH2, TLR6, GOLGA6A, PTPRJ, ACAT2, ZMYM4, FBXL6,
RPS28, DHRS12, LOC647070, LYZL6, USP13, MAP2K7, MYEF2, STK38, ATP8B3, ZNF839, CENPU, LARP7, ENAH, NEFH, SUZ12, POP1, ADAMTSL4, MGAT2, ACTR6, TIGAR, XYLB, NFRKB, MYO1B, SPIDR, TTLL3,
HAUS4, PEX1, EDEM1, HNRNPA3P1, LIN28A, METAP2, EMX1, KRT76, LCOR, CTNNAL1, ITSN2, TNFSF8, ATG3, KLKB1, RIOX1, GP2, ADAM30, TIMELESS, ABCC9, TACSTD2, RPN1, ZCCHC4, RBM19, WASHC5, CDC25A,
PISD, KLHL23, EDA, GINS3, CER1, RTEL1, SSTR4, TMEM177, OXCT1, CSRP1, ACAA2, LPAR2, FTCD, FANCI, SLBP, BPY2, HAO1, EXOC6B, TES, VAV2, FOXN3-AS2, UBQLN3, PRPS1L1, ADAM19, GRIK3,
NUDT15, PRDM5, KLHL22, FAN1, OIP5, DHX8, ATP1B3, LOC100287590, TREH, FRAS1, SRBD1, GIPR, MCM9, CKAP2, EFHC2, CRHBP, MTMR2, DEPDC5, DYNC1I1, C1D, FLJ21369, TRIM66, F2R, SOCS7, DKFZP547G183,
CDK1, PPARA, RPS6, PPP3CB, SCLY, KRTAP4-7, FOXC2, TRMT44, DNMT3L, UBXN7, STEEP1, CCNB2, OR11A1, RPP30, TMCO1, DSCC1, OR7A10, IZUMO4, JMJD6, LOC100131825, PACS1, CHRM5, PTPN1, ZNF276, ANP32A,
SRSF2, TAOK3, ZKSCAN3, SLC17A6, TSSK1B, ESRRB, TNFRSF21, ACHE, QRICH1, FBXO4, TCP11, MTR, MPDZ, NOP2, SENP2, LOC282997, SPATA1, INSRR, MTAP, SET, NXT2, PCNA, THADA, ZFYVE21, ZNF221,
TYMS, RRP15, RND1, LRRC47, FOXJ2, MROH7, GRK4, LAMB4, PLA2R1, MCM5, KDM4C, LOC100507164, SPRED2, TPI1, RFC2, ZNF280A, NKX3-2, NUDT7, KANK1, UNC45A, FKBP6, HNRNPDL, CCDC134, HOXD12, MAP3K9,
USP34, PKNOX1, PGP, HR44, CYP4A11, DSG1, CHRM2, RNFT1, OR7A17, LRCH3, UBE2D2, ALKBH1, CPT2, CCL13, KIAA0319, CDC45, SIGLEC6, CARF, YTHDC2, CIRBP, HOXB8, LYPD3, CDC6, ANGEL2, C10orf88,
PLA2G15, SLC5A6, CCR8, TAAR2, PRDM16, SSTR1, VAMP4, TULP2, USP46, BAD, C2CD5, PKMYT1, SCAPER, ITSN1, CASR, VANGL1, AURKA, RAD51, MYLK3, FKBP4, GRM8, MMP27, SOX14, TNFSF11, UPK3A,
CDC42, MAPK1IP1L, ANXA4, HMGB3P1, APOL5, EIF5, SUPT20H, HMHB1, CORO2A, ASB9, POU1F1, CYB561, SNAPC3, MAPK1, MILR1, ACYP1, MASP1, UBE2N, CYLC2, SLC12A3, CUL4A, SCCPDH, PLAA, CALCR, MELK
